Set: BRD-K34776109_Glimepiride_VCAP_6.0_h_10.0_um
Species: Homo sapiens
Database: Harmonizome dataset LINCS L1000 CMAP Signatures of Differentially Expressed Genes for Small Molecules
Set type: small molecule perturbation
Association: gene-small molecule associations by differential expression of gene following small molecule perturbation
Measurement: gene expression by L1000 assay

Increased expression (18):
EGFL6 BACH2 THBS1 SERPINA3 ZMAT3 POSTN ADAM28 PLAT CES1 DLK1 GNAI1 BEX4 1060P11.3 COL11A1 VNN1 UCP2 EIF1AY PTGIS

Decreased expression (19):
ACTB, ADI1, DPYSL2, ENPP2, FAM13A, FLNA, GTF3A, GUSBP11, IARS2, IGHM, IGKV1-5, IGL, IGLL3P, JCHAIN, KIF20A, LIMCH1, LYZ, RTN1, SLC12A2
